GSE242095 0 V 1 ADIPONECTIN MOUSE
Mus musculus, Enrichr library RummaGEO DrugPerturbations 2025

Study: GSE242095
Set type: genes differentially expressed after treatment with a drug or compound
Resource: https://rummageo.com/

Up-regulated or higher (10):
- Dlg1 (discs large MAGUK scaffold protein 1)
- Hnrnph1 (heterogeneous nuclear ribonucleoprotein H1)
- Kmt2e (lysine (K)-specific methyltransferase 2E)
- Luzp1 (leucine zipper protein 1)
- Pcm1 (pericentriolar material 1)
- Nup62cl (nucleoporin 62 C-terminal like)
- Prss57 (serine protease 57)
- Sesn1 (sestrin 1)
- Snx24 (sorting nexing 24)
- Umodl1 (uromodulin-like 1)

Down-regulated or lower (14):
- Rce1 (Ras converting CAAX endopeptidase 1)
- Gatad1 (GATA zinc finger domain containing 1)
- Adap2 (ArfGAP with dual PH domains 2)
- Ndufb5 (NADH:ubiquinone oxidoreductase subunit B5)
- Cnppd1 (cyclin Pas1/PHO80 domain containing 1)
- Frzb (frizzled-related protein)
- Ndufb11 (NADH:ubiquinone oxidoreductase subunit B11)
- Sdhb (succinate dehydrogenase complex, subunit B, iron sulfur (Ip))
- Hax1 (HCLS1 associated X-1)
- Ndufa9 (NADH:ubiquinone oxidoreductase subunit A9)
- Pigq (phosphatidylinositol glycan anchor biosynthesis, class Q)
- Echs1 (enoyl Coenzyme A hydratase, short chain, 1, mitochondrial)
- Aco2 (aconitase 2, mitochondrial)
- Tmem213 (transmembrane protein 213)
